LJP007 HEPG2 24H-tivozanib-0.12
Homo sapiens, Enrichr library LINCS L1000 Chem Pert

Set type: genes differentially expressed after treatment with a drug or compound
Resource: https://clue.io/

Up-regulated or higher (47):
- CAP1 (cyclase associated actin cytoskeleton regulatory protein 1)
- ITGB5 (integrin subunit beta 5)
- SMURF2 (SMAD specific E3 ubiquitin protein ligase 2)
- IFI27 (interferon alpha inducible protein 27)
- NRCAM (neuronal cell adhesion molecule)
- CRABP1 (cellular retinoic acid binding protein 1)
- RUBCNL (rubicon like autophagy enhancer)
- PLOD2 (procollagen-lysine,2-oxoglutarate 5-dioxygenase 2)
- CD58 (CD58 molecule)
- GOLGA8A (golgin A8 family member A)
- ANXA10 (annexin A10)
- IER3 (immediate early response 3)
- ENO2 (enolase 2)
- PAN2 (poly(A) specific ribonuclease subunit PAN2)
- SAT1 (spermidine/spermine N1-acetyltransferase 1)
- TWIST1 (twist family bHLH transcription factor 1)
- CCN1 (cellular communication network factor 1)
- IGFBP4 (insulin like growth factor binding protein 4)
- TIMP3 (TIMP metallopeptidase inhibitor 3)
- POU4F1 (POU class 4 homeobox 1)
- ABCB1 (ATP binding cassette subfamily B member 1)
- HSP90B1 (heat shock protein 90 beta family member 1)
- VEGFA (vascular endothelial growth factor A)
- AKAP12 (A-kinase anchoring protein 12)
- LMNA (lamin A/C)
- KLF2 (KLF transcription factor 2)
- S100A6 (S100 calcium binding protein A6)
- MYO6 (myosin VI)
- CFLAR (CASP8 and FADD like apoptosis regulator)
- PHLDA1 (pleckstrin homology like domain family A member 1)
- MTUS1 (microtubule associated scaffold protein 1)
- TPM4 (tropomyosin 4)
- GLRX (glutaredoxin)
- NETO2 (neuropilin and tolloid like 2)
- DUSP6 (dual specificity phosphatase 6)
- ACTN1 (actinin alpha 1)
- NNMT (nicotinamide N-methyltransferase)
- CTSB (cathepsin B)
- CDC42BPA (CDC42 binding protein kinase alpha)
- ZBTB38 (zinc finger and BTB domain containing 38)
- EREG (epiregulin)
- SON (SON DNA and RNA binding protein)
- ZFP36L1 (ZFP36 like 1 zinc finger CCCH-type)
- SERPINE1 (serpin family E member 1)
- TGFBR2 (transforming growth factor beta receptor 2)
- CORO1C (coronin 1C)
- UCHL1 (ubiquitin C-terminal hydrolase L1)

Down-regulated or lower (63):
FZD5, G0S2, DEGS1, KCTD12, CHAC1, COL4A5, SLPI, PROM1, RTN1, CEBPA, FGFR3, SPINK1, CLU, CAPRIN1, TMEM45A, COL5A2, NOTCH2, APIP, SC5D, CPB1, NAT1, GABRP, SERPINB2, CGA, CRYBG1,
EFEMP1, JCHAIN, SERPINA5, DEFB1, CDC14B, FBXO3, PPL, FDFT1, ADH1B, ERBB4, LYPD1, WFDC2, S100A9, CSTA, FRZB, CFB, PTCH1, RXRA, EPHA3, IFITM1, COL15A1, DMD, EHF, PDHX, RARRES1,
SERPINA3, NLGN4X, CYP1B1, HP, TMEM97, FLRT2, AKR1C1, S100A8, GPC3, MN1, SFRP1, WNT5A, KANK1
